MYCN SHRNA SKNBE2 HUMAN GSE84389 RNASEQ UP
Homo sapiens, ChEA3 benchmark signatures

Content: genes that go up after a single transcription factor is knocked out, knocked down or overexpressed (GEO study)

Genes (224):
ABLIM1, ACTG1, ACTR2, AFF4, AGO2, AHNAK, AKT3, ANP32A, ARPC3, ATM, ATP13A3, ATP5F1B, ATRX, BCAT1, CAMSAP2, CBX1, CCNB1IP1, CCNI, CD164, CD24, CD46, CDC50A, CDK2AP1, CDK6, CDV3,
CEP170, CHD7, CHD9, CLTC, CNBP, COX7C, DDIT4, DDX17, DDX5, DDX6, DNAJB14, DNAJC10, DQX1, DUSP16, DYNC1H1, DZIP1, EDEM3, EEF1A1, EEF1G, EEF2, EIF2S3, EIF3E, EIF3H, EIF3L, EIF4A2,
EIF4B, EIF4G2, EIF5B, EIF6, EML5, ENPP2, EPRS1, ETNK1, FXR1, G3BP2, GDI2, GFPT1, GMFB, GOLGB1, GSE1, GTF2I, GTF2IP1, GTF2IP4, GTF3C4, GULP1, HACD3, HNRNPA1, HNRNPA3, HNRNPDL, HSP90AB1,
HSP90B1, HSPA8, HSPD1, IPO5, IPO7, JPH4, KCTD12, KDM3A, KDM5B, KDM7A, KIF21A, KTN1, LAMB1, LAPTM4A, LAPTM4B, LARP1, LCOR, LIMA1, LRPPRC, LUC7L3, MAGED1, MED13, METAP2, MLEC, MORF4L1,
MSI2, MT-ND5, MT-ND6, MTHFD2, MYEF2, NAA15, NACA, NAP1L1, NBPF15, NCOA7, NMNAT2, NPM1, NRAS, NSD1, NUCLEOLIN, NUDT21, NUDT3, OCRL, PABPC1, PAIP2, PANK3, PCMTD2, PCNX1, PDCD4, PDIA6,
PFKFB3, PHIP, PM20D2, PNISR, PPP1CC, PREPL, PRR14L, PRRC2C, PTEN, PUM2, RAB10, RABL6, RAD50, RANBP2, RBFOX2, RBM25, REC8, RFX5, RGS4, RHOQ, RPL10A, RPL13A, RPL17, RPL22, RPL27,
RPL3, RPL31, RPL35A, RPL37, RPL4, RPL41, RPL5, RPL6, RPL7, RPL7A, RPL9P8, RPS15A, RPS23, RPS24, RPS25, RPS27, RPS27A, RPS3, RPS3A, RPS4X, RPS6, RSF1, RSL1D1, RSL24D1, SACS,
SCG2, SEC62, SERBP1, SERINC1, SESN3, SF3B1, SFRP1, SINHCAF, SLC22A5, SLC25A36, SLC39A10, SON, SORL1, SREK1, SRP14, SRPK1, SRRM2, SSR3, ST13, STMN2, SYT11, TAF1D, TAOK1, TCAF1, TFAP2B,
TFRC, TMBIM6, TMED10, TMEM33, TOMM20, TOP2B, TPR, TPT1, TTC3, U2SURP, UBE2D3, UBE2K, UBR5, UBXN7, USP34, VDAC1, VGF, VLDLR, YWHAG, ZC3H11A, ZFHX3, ZMYM2, ZNF292, ZNF664
